Set: LJP006 HS578T 3H-THZ-2-98-01-10
Species: Homo sapiens
Database: Enrichr library LINCS L1000 Chem Pert
Set type: genes differentially expressed after treatment with a drug or compound
Resource: https://clue.io/

Up-regulated or higher (21):
SST, TPD52, GFOD1, CXCR4, TM4SF1, SLC4A4, CA2, BHLHE40, EIF5A, REG1A, ASCL1, CD9, CD44, SLC2A10, AKR1B10, CPS1, COL11A1, CXCL8, TSPAN8, SCG5, AOC1

Down-regulated or lower (40):
ADRB2, AQP3, ASS1, BAMBI, C1QA, CAV1, CD99, CHIC2, CITED2, CX3CR1, CXCL12, CXCL9, DDX17, DKK1, DST, EFEMP1, FZD7, GADD45B, GATA3, HMGCR, IFI27, IGL, INSIG1, IRS2, ITM2A,
JCHAIN, KRT14, LDLR, PEG10, PEX11A, PPL, PTGDS, SEMA3C, SERPING1, SESN1, SLC6A14, SYBU, TGFBR2, USP6NL, ZBTB16
